# ciprofibrate-3561

Organism: Homo sapiens
Source: Harmonizome dataset CMAP Signatures of Differentially Expressed Genes for Small Molecules
Set type: small molecule perturbation
Association: gene-small molecule associations by differential expression of gene following small molecule perturbation
Measurement: gene expression by microarray

Increased expression (98):
TCP10L3, ADAMTS12, ANK1, TGM2, RAB36, CHRNA9, IRF2BP1, POFUT1, HLF, CCPG1, YBX3, SLC28A1, MMP24, THBS3, VAC14, STMN4, GSPT1, NXPH3, TPMT, WNT5A, BIN1, SH2D3A, CYP3A5, LEFTY1, S100A11,
PI4K2A, TMEM63A, C3, S100A8, EMCN, EHBP1L1, PLA2G2A, H4C2, FMOD, ADH7, PAPOLG, ERP44, KANK1, TRIM10, GPR21, NR2E3, MAS1, CLCN6, KLK8, ZNF639, CR1, TCP11L1, RNF122, PPP1R9A, COL4A3,
FGF18, PPARD, TBX1, SPTB, CHST8, CA5BP1, PHLPP2, STAT2, TPP1, MAPK11, NOVA2, TAAR3P, OCLM, GSAP, DST, HTR3A, TMLHE, SCN1B, PPP1R12B, ICOSLG, FBXO4, SFRP4, PLCL2, COL1A1, PGK2,
RUNX1T1, BCL2, AHSG, CYP17A1, MAPK10, POU2F3, FAM76A, EGFR, NRF1, DOP1B, CFAP410, NEUROD1, RHEB, FABP3, SMC4, CNGA1, SLCO1C1, EFNA3, ABCD4, XIST, IDS, ATP12A, PRAME

Decreased expression (99):
AARSD1, ALG12, ARHGEF16, ARID3B, ATG16L1, ATP7A, B3GNT2, BBC3, BRAF, BTF3P12, CABYR, CBR4, CBX4, CCDC68, CCNO, CD151, CDH3, CDK5RAP2, CEP97, CGA, CHST10, CHST11, CHST7, CLCN5, CLN6,
DDX54, DESI1, EMD, FAAP100, FAAP24, FAM204A, FKBP5, FLT4, FUZ, GAB2, GCHFR, GINS4, GIPC1, GNA13, GTF2I, GTF3C5, GUCY1B2, HCAR3, HIRA, HSD17B1, IL4R, IREB2, IRF2, JUNB, KAT2A,
KIAA0586, KIZ, LCP1, LRCH1, LRIG1, LRP5, LY6D, MRNIP, MRPL41, MYL5, NPFFR1, NPL, PADI1, PARPBP, PCDHB3, PLA2G3, PLCXD1, PLEKHA6, PMCH, POR, PRPH, RAB23, RASAL1, RBM42, RPS6KA4,
SCGB2A2, SGTA, SKIL, SLC20A2, SUN2, SYTL2, TBL1XR1, TET3, TFAP4, TICAM1, TMEM39B, TNKS2, TSPYL2, UGGT2, VAX2, VPS39, WDR4, WDR76, ZMAT5, ZNF250, ZNF324, ZNF652, ZNF747, ZNF862
